Gene list: CPC020 VCAP 6H-BRD-K34098590-10.0
Species: Homo sapiens
Database: Enrichr library LINCS L1000 Chem Pert
Set type: genes differentially expressed after treatment with a drug or compound
Resource: https://clue.io/

Up-regulated or higher (23):
ACTB AKT3 CALR CALU CASP2 CCHCR1 CCL5 CDC45 CSTF1 DNAH17 DPT EHMT1 ESR1 ESS2 FEZ2 FGFR2 GAPDH GPX1 PAK4 PGRMC1 PUDP RETREG2 SPAG4

Down-regulated or lower (17):
- ADAM22 (ADAM metallopeptidase domain 22)
- ADAM23 (ADAM metallopeptidase domain 23)
- ATXN10 (ataxin 10)
- BCAR3 (BCAR3 adaptor protein, NSP family member)
- CARD8 (caspase recruitment domain family member 8)
- CFAP68 (cilia and flagella associated protein 68)
- DYRK2 (dual specificity tyrosine phosphorylation regulated kinase 2)
- ENTPD4 (ectonucleoside triphosphate diphosphohydrolase 4)
- KDM3A (lysine demethylase 3A)
- NQO2 (N-ribosyldihydronicotinamide:quinone dehydrogenase 2)
- NR0B2 (nuclear receptor subfamily 0 group B member 2)
- NUDT7 (nudix hydrolase 7)
- PRPF18 (pre-mRNA processing factor 18)
- PWP1 (PWP1 homolog, endonuclein)
- SND1-IT1 (SND1 intronic transcript 1)
- ZNF783 (zinc finger protein 783)
- ZNHIT2 (zinc finger HIT-type containing 2)
